Organism: Homo sapiens
Source: BioGRID ORCS
Library: CRISPRn targeted library (Ginsburg, 2021) (CRISPRn, knockout, Cas9)
Format: Pool, phenotype screen
Genes scored: 1751
Analysis: MaGeCK
Hit criterion: Score.2 (FDR) < 0.05 OR Score.4 (FDR) < 0.05
Study: Emmer BT (2021), PMID 33513160

Hits (85):
- CHD7 (chromodomain helicase DNA binding protein 7): MAGeCK neg score 3.43e-26
- ATP11A (ATPase phospholipid transporting 11A): MAGeCK neg score 9.43e-19
- HAVCR1 (hepatitis A virus cellular receptor 1): MAGeCK neg score 5.17e-15
- HNF4A (hepatocyte nuclear factor 4 alpha): MAGeCK neg score 3.18e-13
- CDIPT (CDP-diacylglycerol--inositol 3-phosphatidyltransferase): MAGeCK neg score 6.56e-13
- PIK3C3 (phosphatidylinositol 3-kinase catalytic subunit type 3): MAGeCK neg score 2.34e-11
- EMC6 (ER membrane protein complex subunit 6): MAGeCK neg score 5.9e-11
- FNDC3B (fibronectin type III domain containing 3B): MAGeCK neg score 6.73e-11
- STK11 (serine/threonine kinase 11): MAGeCK neg score 1.73e-10
- EXOC8 (exocyst complex component 8): MAGeCK neg score 7.93e-10
- SCAP (SREBF chaperone): MAGeCK neg score 1.07e-09
- GET4 (guided entry of tail-anchored proteins factor 4): MAGeCK neg score 2.88e-09
- KMT2D (lysine methyltransferase 2D): MAGeCK neg score 2.95e-09
- CCDC22 (CCC complex scaffolding subunit CCDC22): MAGeCK neg score 3.46e-09
- CSNK1A1 (casein kinase 1 alpha 1): MAGeCK neg score 5.96e-09
- CDC50A (cell division cycle 50 P4-ATPase accessory subunit A): MAGeCK neg score 1.33e-08
- VPS29 (VPS29 retromer complex component): MAGeCK neg score 1.58e-08
- EXOC7 (exocyst complex component 7): MAGeCK neg score 3.49e-08
- MPDU1 (mannose-P-dolichol utilization defect 1): MAGeCK neg score 8.97e-08
- GET1 (guided entry of tail-anchored proteins factor 1): MAGeCK neg score 9.11e-08
- TAF2 (TATA-box binding protein associated factor 2): MAGeCK neg score 1.43e-07
- COMMD3 (COMM domain containing 3): MAGeCK neg score 1.45e-07
- TAF8 (TATA-box binding protein associated factor 8): MAGeCK neg score 2.28e-07
- STT3A (STT3 oligosaccharyltransferase complex catalytic subunit A): MAGeCK neg score 2.41e-07
- GREB1L (GREB1 like retinoic acid receptor coactivator): MAGeCK neg score 3.1e-07
- EPAS1 (endothelial PAS domain protein 1): MAGeCK neg score 4.43e-07
- CEBPA (CCAAT enhancer binding protein alpha): MAGeCK neg score 5.55e-07
- VPS35L (VPS35 endosomal protein sorting factor like): MAGeCK neg score 5.56e-07
- SLC35B2 (solute carrier family 35 member B2): MAGeCK neg score 1.66e-06
- GAGE1 (G antigen 1): MAGeCK neg score 2.67e-06
- TMEM165 (transmembrane protein 165): MAGeCK neg score 3.52e-06
- EXOC1 (exocyst complex component 1): MAGeCK neg score 4.23e-06
- PPIL2 (peptidylprolyl isomerase like 2): MAGeCK neg score 4.93e-06
- FNTB (farnesyltransferase, CAAX box, subunit beta): MAGeCK neg score 5.25e-06
- TCERG1 (transcription elongation regulator 1): MAGeCK neg score 5.72e-06
- VMA22 (vacuolar ATPase assembly factor VMA22): MAGeCK neg score 6.28e-06
- EXOC2 (exocyst complex component 2): MAGeCK neg score 6.83e-06
- NHLRC2 (NHL repeat containing 2): MAGeCK neg score 8.67e-06
- GAGE12B (G antigen 12B): MAGeCK neg score 1.27e-05
- USO1 (USO1 vesicle transport factor): MAGeCK neg score 1.31e-05
- STRAP (serine/threonine kinase receptor associated protein): MAGeCK neg score 1.4e-05
- SUMO2 (small ubiquitin like modifier 2): MAGeCK neg score 2.27e-05
- ELP5 (elongator acetyltransferase complex subunit 5): MAGeCK neg score 2.35e-05
- RAB10 (RAB10, member RAS oncogene family): MAGeCK neg score 2.38e-05
- SCARB1 (scavenger receptor class B member 1): MAGeCK neg score 3.59e-05
- SETD1A (SET domain containing 1A, histone lysine methyltransferase): MAGeCK neg score 4.26e-05
- POLR3H (RNA polymerase III subunit H): MAGeCK neg score 5e-05
- PTAR1 (protein prenyltransferase alpha subunit repeat containing 1): MAGeCK neg score 5.14e-05
- DCPS (decapping enzyme, scavenger): MAGeCK neg score 5.23e-05
- TAF1 (TATA-box binding protein associated factor 1): MAGeCK neg score 6.55e-05
- SAFB (scaffold attachment factor B): MAGeCK neg score 6.6e-05
- NUDT21 (nudix hydrolase 21): MAGeCK neg score 8.38e-05
- RACK1 (receptor for activated C kinase 1): MAGeCK neg score 8.7e-05
- MBTPS2 (membrane bound transcription factor peptidase, site 2): MAGeCK neg score 8.93e-05
- CHMP1A (charged multivesicular body protein 1A): MAGeCK neg score 9e-05
- TAF7 (TATA-box binding protein associated factor 7): MAGeCK neg score 0.000111
- ELP3 (elongator acetyltransferase complex subunit 3): MAGeCK neg score 0.000122
- GIGYF2 (GRB10 interacting GYF protein 2): MAGeCK neg score 0.000123
- RBM3 (RNA binding motif protein 3): MAGeCK neg score 0.000125
- HYOU1 (hypoxia up-regulated 1): MAGeCK neg score 0.000139
- MBTPS1 (membrane bound transcription factor peptidase, site 1): MAGeCK neg score 0.000155
- STX4 (syntaxin 4): MAGeCK neg score 0.000159
- GDI2 (GDP dissociation inhibitor 2): MAGeCK neg score 0.000161
- DDX4 (DEAD-box helicase 4): MAGeCK neg score 0.737
- DARS1 (aspartyl-tRNA synthetase 1): MAGeCK neg score 0.753
- RALGAPB (Ral GTPase activating protein non-catalytic subunit beta): MAGeCK neg score 0.754
- SGF29 (SAGA complex associated factor 29): MAGeCK neg score 0.815
- STK40 (serine/threonine kinase 40): MAGeCK neg score 0.947
- MLLT1 (MLLT1 super elongation complex subunit): MAGeCK neg score 0.949
- ZFAND1 (zinc finger AN1-type containing 1): MAGeCK neg score 0.986
- SQLE (squalene epoxidase): MAGeCK neg score 0.991
- VHL (von Hippel-Lindau tumor suppressor): MAGeCK neg score 0.996
- CARM1 (coactivator associated arginine methyltransferase 1): MAGeCK neg score 0.997
- IRF2BP2 (interferon regulatory factor 2 binding protein 2): MAGeCK neg score 0.997
- PROX1 (prospero homeobox 1): MAGeCK neg score 0.999
- LSS (lanosterol synthase): MAGeCK neg score 1
- ELF4 (E74 like ETS transcription factor 4): MAGeCK neg score 1
- GPAT4 (glycerol-3-phosphate acyltransferase 4): MAGeCK neg score 1
- MED12 (mediator complex subunit 12): MAGeCK neg score 1
- RETREG3 (reticulophagy regulator family member 3): MAGeCK neg score 1
- EPHA2 (EPH receptor A2): MAGeCK neg score 1
- EGLN2 (egl-9 family hypoxia inducible factor 2): MAGeCK neg score 1
- ANXA13 (annexin A13): MAGeCK neg score 1
- TGIF1 (TGFB induced factor homeobox 1): MAGeCK neg score 1
- PDCD10 (programmed cell death 10): MAGeCK neg score 1

Screen: Regulation of LDL uptake in the absence of LDLR in HuH-7, Mutation: LDLR (ETG3949) KO | lipoprotein-depleted culture conditions
Genes with a significant negative score show reduced LDL uptake upon KO, genes with a significant positive score show increased LDL uptake upon KO
Cells: HuH-7 (Hepatoma Cell Line)
Setup: Timecourse, 14 Days, Mutation: LDLR (ETG3949) KO | lipoprotein-depleted culture conditions
Phenotype: protein/peptide accumulation
